# CPC005 A375 6H-citalopram hydrobromide-10.0

Organism: Homo sapiens
Source: Enrichr library LINCS L1000 Chem Pert
Set type: genes differentially expressed after treatment with a drug or compound
Resource: https://clue.io/

Up-regulated or higher (34):
AFF1, AGL, AOX1, BAG3, BMP15, CAPN10, CCND2, CHAC1, CROCCP3, CRYBB1, DGCR6L, DR1, EI24, FSD1, GCLC, HTR1B, INTS9, ITGB1BP1, JMJD7, KAZALD1, LARP1, NOX4, NPR2, NQO2, OR10J1,
PGAM1, PYCR3, RENBP, SKA1, TAPBPL, TBC1D1, TXNRD1, WASHC3, ZNF768

Down-regulated or lower (37):
AAK1, ABHD5, ARL4C, ARTN, B4GALT7, BPESC1, CASKIN2, CCDC92, CD47, COPE, CTRB2, DDX60, DLEC1, DPYD, DRAP1, DSCR4, ERG, ESR1, ESS2, FGFR2, FXR1, GABBR1, GAR1, GLUD2, HLTF,
HPCAL4, IGFBP1, IGFBP2, KCNK10, MAPK13, NMT1, PODNL1, PPIG, RHOV, SMAD3, ZNF91, ZSWIM1
